Organism: Rattus norvegicus
Source: Enrichr library DrugMatrix
Set type: genes differentially expressed in rat or human cells and tissues after a compound
Resource: https://ntp.niehs.nih.gov/drugmatrix/

Up-regulated or higher (293):
Abcc2, Abcc4, Acadvl, Acp5, Acss2, Adh1c, Adi1, Adss2, Afg3l2, Auh, Ahcy, Akr1a1, Akr1b15, Akr7a3, Aldh3a2, Ankmy2, Ankrd13c, Anp32a, Arl8b, Atp1b1, Atp5f1a, Atp5f1c, Atp5mc3, Bri3, Bsg,
Btbd2, C13h1orf115, C1qbp, C7h8orf82, Ca2, Calml4, Cbs, Ccdc47, Ccn2, Ccng1, Ccni, Ccz1, Cdipt, Cdk11bl1, Cdv3l1, Chmp5, Chordc1, Churc1, Cib1, Cipc, Cldn7, Clpx, Clta, Cnot10, Cnot8,
Commd8, Comtd1, Cops4, Cops6, Cops9, Cpt1a, Creg1, Cryab, Cs, Cstb, Ctbp1, Ctsf, Ctsh, Cul3, Cxxc5, Cyb5a, Cyp2e1, Dab2ip, Ddx27, Diaph1, Dnpep, Dohh, Dusp7, Dync1i2, Dynll2,
Ece1, Ei24, Eif3g, Elovl1, Emc10, Ephx1, Ephx2, Eps8, Ergic1, Ermp1, Esam, Esd, Ethe1, Etnk1, Ezr, Fastkd2, Folr1, Fsaf1, G6pc1, Gabarap, Gars1, Gbe1, Gldc, Glul, Glyatl2,
Gpx2, Gspt1, Gsta2, Gstm1, Gstp1, Gstt1, Gstt3, Hao2, Hcfc1r1, HIAT1, Hmga2, Hmgn1, Hnrnpk, Hprt1, Hspe1, Igfbp2, Immt, Ip6k1, Ipmk, Kcna2, Kctd6, Kdelr1, Kgd4, Klc1, Klf15,
Kmo, L3hypdh, Lad1, Lamp1, Lamtor2, Larp4b, LOC120102456, LOC690109, Lrpap1, Lsm14a, Lyplal1, Maf1, Marchf6, Mcrip2, Mfn2, Mgp, Mgst1, Micos10, Mif, Mrpl10, Mrpl16, Mrpl53, Mrps18b, Mrps30, Mrps35,
Mrps7, Msrb1, Mtx2, Mybpc2, Myh9, Ndufa5, Ndufb10, Ndufb11, Nek9, Nme2, Nme4, Nob1, Npm1, Nqo1, Nr0b2, Nsun2, Nudc, Odc1, Orai1, Osgin1, Oxa1l, Pabir1, Pacc1, Pan3, Park7,
Pbld1, Pck1, Pecr, Perp, Plbd2, Plcg1, Plpbp, Plpp2, Pnpla2, Pofut2, Ppcs, Ppp1cb, Ppp2cb, Prdx1, Prelid1, Prodh1, Prxl2b, Psat1, Psma1, Psma4, Psmc2, Ptcd3, Ptpn11, Pyroxd2, Rab11fip5,
Rab24, Rab5if, Rad23b, Rbbp7, Rbis, Rbm8a, Rere, Retsat, Rfk, RGD1564906, Rhbdf1, Rhoa, Rhot1, Rnase4, Rnasek, Rnf10, Rnf5, Rnps1, Rpl10, Rpl12, Rpl23, Rpl39, Rpl6, Rps11, Rps15,
Rps19, Rps20, Rps8, Rpsa, Rtcb, Rtl8a, Rufy1, Sdcbp, Sdhb, Selenbp1, Selenop, Septin4, Sf3b2, Slc22a12, Slc38a3, Slc3a1, Slc40a1, Slc66a2, Slc6a13, Slc6a8, Smagp, Smtnl2, Snrpb, Snx3, Son,
Spsb1, Ssr2, Stmn1, Sulf2, Sypl1, Tagln2, Tcp1, Tgm2, Timm10, Timm13, Tmed10, Tmed9, Tmem126a, Tmem147, Tmem205, Tnfsf12, Tns1, Tomm22, Tprg1l, Trappc1, Trappc13, Tsen34, Tubb4b, Txn1, Ubl3,
Ubqln1, Ubxn6, Ugdh, Ugp2, UGT1A6, Ugt2b7, Uhrf2, Vdac2, Vdac3, Vegfa, Wbp2, Wdr1, Wdr83os, Wsb2, Xpo1, Ybx3, Zc3h15-ps3, Zfand6

Down-regulated or lower (307):
Lmcd1, Gng13, Tff3, Slc27a2, Rab29, Ces1c, Calm3, Rdh16, Atf3, Samm50, Id3, Sertad1, Nedd8, Rab11a, Cxcl12, Cryz, Slc16a1, Acad8, Klk1b3, Aspg, Txnip, C17h6orf62-ps1, Crem, Fhl2, Hand1,
Cpq, Cdc50a, Atp6ap2, Sod1, Sub1, Btf3, Slc25a30, Tceal9, Ldha, Rps17, LOC100910973, Col4a1, Ddx6, Grhpr, Apcs, Gucy1b2, Slco1a1, Slc22a5, Tmem51, Igsf11, Prdx2, Rin2, Cp, Ppp1r1b, Calb1,
Ibsp, Pcolce, Ndfip1, Aif1, Cdo1, Nat8f3, Dcxr, Tmlhe, LOC302085, Znrf1, Psmb3, Selenof, Erp29, Nnt, PTHR1, Pth2r, Trappc6a, Grpel1, Ivns1abp, Gsta3, Atp5mc1, Etf1, Flna, Acsm2, Uqcrc2,
Dek, Tmem222, Slco1a8, Armc10, Fmo3, Spp2, Thada, C18h18orf32, Cd63, Cmbl, Pklr, Idh3g, Zfp36, Mrfap1, Tmem50a, Krt7, Gc, Agxt2, Mpc1, Mpst, Slc22a18, Fahd1, Hsbp1, Dhrs1, Ctss,
Tbce, Thap4, Fh, Tmem252, Umod, Dao, Enpep, Id2, Bkgd, Nme3, Tnfrsf11b, Ptgds, Fth1, Slc25a3, Pccb, Hacl1, Tmem256, Degs1, Ddc, Slc38a2, Comt, Shisa5, Fahd2a, Tuba1b, Cndp1,
Cycs, Tpm4, Anxa5, Ccl6, Pias2, Rpl32, Sat2, G0s2, Glb1, Dmgdh, Gatm, HIST1H4B, Prodh2, Gclm, Gpx3, Hadhb, Slc22a2, Foxa3, Cxcl10, Atp5pb, Mmp2, Popdc2, Cfl1, Pdk2, Isoc2b,
Defb1, Guk1, Psmd11, Rack1, C1qc, Vps25, Nt5e, Fbxo9, Sult1c2a, Pts, Smim7, Lrp2, Naxe, Cox7b, Tmem50b, Pllp, Fos, Btg2, Slc25a10, Proc, Msmo1, Nrep, Fcgrt, Psme1, Pdia3,
Gal, Sert1, Acadm, Fuom, Mtarc2, Fbln5, RT1-Da, Slc7a12, Src, Thtpa, Prlr, Slc6a18, Map3k12, Hopx, Acaa2, Aadat, Ptger3, Tmem14c, Bckdhb, P4hb, Lamtor1, Plau, Slc4a4, Atp6v1a, Ldhd,
Hspa5, C5h1orf210, Adamts1, Cd74, Dio1, Cxcl16, Tyrobp, Coq7, Khk, Dstn, Hsd11b2, Slc3a2, Kifc1, Acta2, Hnmt, Grn, Jtb, Plekhb2, LOC103690178, Gadd45a, Echdc2, Atp5po, Itm2c, Sparc, Pfdn5,
Galnt11, Cx3cl1, Col6a3, Tpt1, Psma2, Dcn, Abhd14b, Gprc5c, Glod5, Slc7a7, Macrod1, Pgcka1, Rps3a, Herpud1, Mal2, Jun, Ggh, Palm2akap2, Ppp2r1b, Calm2, Sesn1, Vrk3, Ncbp1, Espn, Fads1,
Sar1b, Ndufb8, Thnsl2, Pnrc1, Emc3, Fmo1, Smad5, Anpep, Tmbim6, Fbp1, Eci3, Atp5mc2, Igfbp5, Vkorc1, Scnm1, Iah1, RGD1565889, Nherf1, Ndrg1, Tmed7, Tsc22d1, Macroh2a1, H1f0, Acaa1b, Plpp3,
Ctsd, Acy1, Pttg1ip, Gdi2, Srsf5, Haao, Araf, Bzw1, Decr1, Cltrn, Upb1, Serping1, Adora3, Fmc1, C1qa, Lyz2, Ppp1r1a, Igfbp3, RGD1565157, Nedd4, Rab17, Ppp1cc, S100a4, Klhl7, Sephs2,
C20h6orf136, Csad, Pcbp1, Crtap, Bach1, Lactb2, Rheb

Set: Furan-24 mg/kg in Corn Oil-Rat-Kidney-5d
